Organism: Homo sapiens
Source: Enrichr library LINCS L1000 Chem Pert
Set type: genes differentially expressed after treatment with a drug or compound
Resource: https://clue.io/

Up-regulated or higher (68):
ACBD3, ADCY2, AGL, AKR1B1, ANP32A, APEH, APOBR, ASMT, ASRGL1, ATF2, ATP6V0A2, ATP6V0C, BBX, BTF3P11, C2CD5, C6orf47, CALD1, CDC42EP1, CDH17, CDH3, CDHR1, CEP76, CHCHD7, CLCNKB, CPD,
CSTF2T, CYP3A43, DCAF10, DR1, DRD2, DYNC2LI1, EPHA3, ERAP1, ERLIN1, FOXRED2, GALR2, GCAT, GPD2, GREM2, GRID2, GSAP, H2BC8, HDC, HECW1, HEMK1, HSD17B11, HTR3A, HUS1, IKZF1, INF2,
LEPR, NOSIP, NPC1, PHKB, POLR1HASP, SLC38A6, SLC5A6, SNCA, TATDN2, TCERG1, TRIM13, ZNF839, ZNF84, ZNRF4, ZP2, ZPBP, ZSCAN12, ZWINT

Down-regulated or lower (43):
- ABL1 (ABL proto-oncogene 1, non-receptor tyrosine kinase)
- ADAM5 (ADAM metallopeptidase domain 5 (pseudogene))
- ADGRE3 (adhesion G protein-coupled receptor E3)
- AGGF1 (angiogenic factor with G-patch and FHA domains 1)
- ALDOA (aldolase, fructose-bisphosphate A)
- ANKRD36BP2 (ankyrin repeat domain 36B pseudogene 2)
- APAF1 (apoptotic peptidase activating factor 1)
- APPBP2 (amyloid beta precursor protein binding protein 2)
- ARL1 (ARF like GTPase 1)
- ASS1 (argininosuccinate synthase 1)
- ATP6V1D (ATPase H+ transporting V1 subunit D)
- AVEN (apoptosis and caspase activation inhibitor)
- BICD2 (BICD cargo adaptor 2)
- CACYBP (calcyclin binding protein)
- CASQ2 (calsequestrin 2)
- CCL5 (C-C motif chemokine ligand 5)
- CDK2 (cyclin dependent kinase 2)
- CEP135 (centrosomal protein 135)
- CIAO3 (cytosolic iron-sulfur assembly component 3)
- CLEC1B (C-type lectin domain family 1 member B)
- CNGB3 (cyclic nucleotide gated channel subunit beta 3)
- CNTLN (centlein)
- CORO1A (coronin 1A)
- CPOX (coproporphyrinogen oxidase)
- CRK (CRK proto-oncogene, adaptor protein)
- DNASE1L1 (deoxyribonuclease 1 like 1)
- DUSP7 (dual specificity phosphatase 7)
- DYRK1B (dual specificity tyrosine phosphorylation regulated kinase 1B)
- EED (embryonic ectoderm development)
- FOLH1 (folate hydrolase 1)
- GUCY1A2 (guanylate cyclase 1 soluble subunit alpha 2)
- HSPH1 (heat shock protein family H (Hsp110) member 1)
- KLHL22 (kelch like family member 22)
- KRT31 (keratin 31)
- LAMA3 (laminin subunit alpha 3)
- MELK (maternal embryonic leucine zipper kinase)
- NALF2 (NALCN channel auxiliary factor 2)
- NGRN (neugrin, neurite outgrowth associated)
- OXCT1 (3-oxoacid CoA-transferase 1)
- RPL39L (ribosomal protein L39 like)
- STAMBP (STAM binding protein)
- TOR1A (torsin family 1 member A)
- ZNF586 (zinc finger protein 586)

Gene set: CPC019 A549 24H-bjm-csc-19 brd-k92817986-10.0
